Organism: Homo sapiens
Source: Harmonizome dataset Tahoe Therapeutics Tahoe 100M Perturbation Atlas
Set type: drug perturbation
Association: gene-drug perturbation associations by differential expression of gene following drug perturbation
Measurement: gene expression by RNA-seq

Increased expression (100):
BACE2, PDE4D, CEMIP, SAMD4A, ATP2C2, EGFR, LIMCH1, LAMB3, MCL1, AKAP12, KRT17, RABGEF1, FTH1, RPL23, RPL12, ADAMTS6, RPS6, STC1, MEST, IGF1R, CATSPERB, SVIL, EZR, ARIH1, RPLP1,
USP9X, HSP90AB1, ROBO2, GBE1, CA12, RUNX1, MACF1, PUM2, NR3C1, CMIP, RPL35A, SOD2, RPS12, GAPDH, PITPNC1, PRKCA, EXT1, NPM1, PATJ, INTS6, FAM13A, AKAP13, ACTG1, NEDD4L, KMT2E,
RPS8, TPT1, PABPC1, ITGA2, MYO1E, GNPDA1, TRIO, PKM, HUWE1, HNRNPA2B1, ELL2, LMO7, CSNK1A1, DSPP, VIM, NAP1L1, SBF2, NKD1, ANKRD12, LRRFIP1, RAB2A, EEF2, DOCK5, RPL19, JMJD1C,
ITGB1, HNRNPC, HERC4, GPRC5A, SMAD3, USP34, AGAP1, YWHAZ, RPL4, ERRFI1, P4HA1, RACK1, BTBD9, RAD21, FNDC3B, RAD51B, EFNA5, MT2A, FMNL2, RPL11, RPL34, NDRG1, RPL37A, NAMPT, EIF1

Decreased expression (100):
HSP90B1 ELF3 AHNAK MGAT5 ERO1A MAGI2 PTMA NPEPPS ANXA2 HSPA5 KANSL1 ZC3HAV1 ERC2 AUTS2 FN1 FOXO3 UBC ASPH TNRC6B CD2AP CSDE1 DSCAM SMYD3 NIPBL USP53
ZMYM2 WDR45B ITCH WSB1 SYT1 RORA NCOR1 OGA LOC112694756 ARHGAP26 SMG1 H3-3B UBA6 MAPK6 SQSTM1 RICTOR PERP MDM2 KIAA1217 TAX1BP1 TMTC2 GFPT1 CLASP1 RERE DSG2
DENND1A RPL26 PRELID2 KMT2C SAMD9 NF1 ETS2 ANKHD1 SAR1A RIGI ADM DNAJC5 RSAD2 SETD5 PGK1 TMEM41B TMOD3 KPNB1 LMAN1 PDE10A MYCBP2 CEP350 B4GALT5 KTN1 SEC24D
ZFAND3 MYOF RPL5 NUMB IER3 MINDY2 PHF21A TANK CANX IMMP2L WASF2 FBXL20 NCOA3 DCBLD2 SOX4 ARRDC3 PRRC2C KDM2A RBM39 PDIA3 VMP1 B2M ARL15 AKAP9 CCNI

Set: Erdafitinib _NCI-H2122
Erdafitinib perturbation in NCI-H2122 cell line (Tahoe Therapeutics)
